Organism: Mus musculus
Source: Enrichr library RNAseq Automatic GEO Signatures Mouse
Set type: genes differentially expressed between conditions of a GEO RNA-seq study

Up-regulated or higher (250):
Abhd18, Ackr3, Acsl4, Adprh, Aff4, Agps, Aldoa, Ampd2, Amz2, Ankzf1, Ano1, Ap1g1, Ap3b1, Arf1, Arfip1, Arhgef40, Arpc2, Arvcf, Asic4, Atp6v1a, Atpaf1, Avl9, AW549877, Bbx, Bex4,
Bicra, Bpnt2, Btf3l4, Btn1a1, Cacul1, Capza1, Capza2, Cdc14a, Cep164, Chga, Cited4, Clint1, Cmip, Cnot1, Cnot7, Copa, Cox10, Cox5a, Crim1, Csf2rb2, Ctdsp2, Ctnnb1, Cul4b, CYHR1, Dennd2b,
Dgcr2, Dnaaf10, Dop1b, Dtx3, Dusp16, Dzip1, Eci2, Eif4ebp2, Eif5a2, Elf1, Emc4, Eno1, Entpd4, Ero1a, F2r, Fam131a, Fam216a, Fam53c, Fam91a1, Fbxo6, Fbxw11, Fgd6, Foxj2, Frs2, Fubp3,
G430095P16Rik, Gcc2, Glmn, Glyr1, Gm10175, Gm15710, Gmppa, Gnai3, Gnptg, Gopc, Gorasp2, Got1, Gpc4, Grifin, Gtf2e2, H1f2, H2az2, H3f3b, Hccs, Hdac5, Hdhd5, Heatr5b, Helz, Hnrnpa0, Homer2, Cpd,
Hp1bp3, Hsd11b2, Hspa12b, Iqsec1, Kat6b, Kctd10, Kdm4b, Kdm5b, Kidins220, Klhl28, Lipe, Lonrf1, Lrrc39, Ltn1, Macroh2a1, Madd, Mavs, Mef2d, Mex3d, Mrgbp, Mroh1, Mrps27, Msl3, Mtmr1, Mtmr9,
Mturn, Muc6, Mvp, Nckap1, Ndufa6, Ndufb5, Nek9, Nfkb2, Nipsnap2, Nkap, Nt5c2, Nup37, Ogfod1, P4ha1, Padi2, Paqr6, Parg, Pdcd4, Pdcl, Pdk2, Pex19, Pfkl, Pitpnb, Plscr3, Pmpcb,
Ppard, Ppfia1, Ppp1r11, Ppp2cb, Ppp2r1a, Ppp2r5b, Ppp3r1, Prkar1a, Prkar2b, Prss50, Cap1, Prxl2a, Psd3, Psen1, Rab14, Rac1, Rad23b, Raver1, Rbm41, Rer1, Rpap2, Rundc3a, Samtor, Sap30l, Sar1b,
Scai, Scamp1, Serinc5, Sfxn3, Sidt2, Slc12a6, Slc30a1, Slc35a3, Slc44a5, Slc6a3, Slc9a6, Slmap, Smim13, Smtnl1, Spry1, Sra1, Srp14, Srp68, Srsf9, Ss18, Ssu72, St3gal2, Stard7, Stat6, Strip2,
Syngr1, Synrg, Tac2, Tbl1xr1, Tbrg1, Tfb2m, Tgm2, Tinf2, Tmed5, Tmem115, Tmem184a, Tmem231, Tmem86b, Tmtc1, Tnks2, Tnpo1, Tom1l2, Tpi1, Trappc6a, Trappc9, Trim44, Tsc22d1, Tspan3, Tspan8, Ttc33,
Ttyh3, Ube2v1, Ufsp2, Unc119, Uprt, Usp33, Usp46, Vapa, Vma21, Vps39, Vps4b, Vps53, Vwa5a, Vwa5b2, Wdr11, Whamm, Wwp1, Xpr1, Xxylt1, Yaf2, Ybx1, Ywhaz, Zfp236, Zmiz1

Down-regulated or lower (250):
1700102P08Rik, 3830408C21Rik, 4921513I03Rik, A430005L14Rik, Abhd5, Acbd4, Acmsd, Acot11, Adrb2, Ankle1, Ankrd48, Anln, Aoc2, Aoc3, Arf2, Arhgap11a, Arhgap21, Arhgef12, Arhgef39, Arln, Artn, Asf1b, Atf4, Atosb, B3gnt9,
Bcl2l1, Bcl2l15, Bsn, Btg3, C1qtnf9, C2cd2l, Carmil2, Ccdc71l, Ccdc92b, Ccm2, Ccnf, Ccp110, Ccr2, Cd2ap, Cd55, Cdca4, Cdkl1, Cdkn2c, Cdkn3, Cdr2, Cenpf, Cenpl, Cep76, Ces2g, Cfap184,
Chac1, Chac2, Clec4e, Cnnm4, Cntf, Cttnbp2, Cyb5d2, Cyp4b1-ps2, D030056L22Rik, Dcaf10, Dck, Dclk2, Depdc1a, Dmtn, Dnaaf19, Dnah14, Dnajb2, Dnase1l1, Dnase2a, Dock10, Dusp1, E2f1, E2f2, E2f7, E2f8,
Epb42, Ephx3, Erfe, Fahd1, Fam111a, Fam161a, Fam220a, Fam89b, Fbxl19, Fbxo5, Fer1l6, Fn3krp, Foxm1, Gm10662, Gm11427, Gm14098, Gm17131, Gm43064, Gm5891, Gm7694, Gm8194, Gm8941, Gm9522, Gnrh1, Gprc5a,
H2-T24, Havcr2, Hey2, Hsd3b6, Hspbap1, Hycc1, Icam4, Ier3, Ikbkg, Il1rl1, Ilrun, Impg2, Isca1, Isg15, Isg20, Kcnn4, Kctd14, Kctd9, Kif18a, Mpp1, Kif23, Kifc1, Klf10, Klf3, Lats2,
Lax1, Lbr, Ldlrad4, Lrtm3, M1ap, Mafg, Mast2, Med6, Mgll, Mid1ip1, Mindy2, Mis12, Mki67, Mob2, Mrpl53, Mtfr1, Mxd3, Mybl1, Myo1d, Myo9a, Mzt1, Nanos1, Natd1, Neil3, Net1,
Npm2, Nxpe4, Or51ai2, Or51m1, Or55b3, Or6k2, Osbpl1a, Otud1, Otud5, Pabir1, Paip2b, Pak4, Parp16, Pcf11, Pcyt1a, Pepd, Pheta2, Pik3r1, Pkn2, Plekhf2, Pnp2, Pnpo, Ppp1r15a, Prc1, Ptp4a3,
Rab43, Rad51c, Rbm38, Rnasel, RP23-385G14.1, Rrm2, Rsph10b, Samd11, Scoc, Septin1, Sgo1, Sh3glb1, Siah1a, Slc16a10, Slc1a5, Slc22a21, Slc2a4, Slc43a1, Slc43a3, Slc6a20a, Slc6a20b, Slc7a5, Slc9a8, Snca, Snx22,
Socs3, Sowaha, Sp3, Spata13, Spef1, Sphk1, Ssh2, Stk40, Suco, Tbccd1, Tbx6, Tcf19, Tcf7l2, Tent4a, Tent5c, Tfrc, Thsd7b, Tinagl1, Tlnrd1, Tmc2, Tnfaip8, Tnrc6c, Trib3, Trim10, Trim15,
Trim52, Trim56, Trim59, Trmo, Trp53bp1, Tsnaxip1, Tspo2, Tuba1c, Ubap1, Ube2c, Ube2l6, Ube2s, Vamp8, Vegfd, Vopp1, Wfdc3, Xpo7, Ypel5, Zdhhc5, Zfp341, Zfp367, Zfp617, Zfp91, Zfp948, Zrsr2-ps1

Set: Abundantly Mir-144 451 100 GSE104447 1
Study: GSE104447
